Organism: Mus musculus
Source: Enrichr library RNAseq Automatic GEO Signatures Mouse
Set type: genes differentially expressed between conditions of a GEO RNA-seq study

Up-regulated or higher (250):
Abcc9 Ackr2 Acvrl1 Adamtsl2 Adap1 Adap2 Adcy4 Adgre1 Adgre5 Adgrf5 Adgrl2 Afap1l1 Afap1l2 Angpt2 Ano1 Anxa3 Apln Apoe Areg Arhgap10 Arhgap25 Arhgap31 Arhgap42 Arhgdib Arhgef15
Aspn B2m BC016579 Bcl2a1b Bcl2a1d Bdkrb2 Blnk Btnl9 C130074G19Rik Calcrl Card10 Cavin1 Cd34 Cd38 Cd93 Cdc42ep1 Cdh5 Cgnl1 Chst1 Chst2 Clec14a Clic5 Col13a1 Col18a1 Col4a1
Col4a2 Csgalnact1 Ctla2a Cxcr4 Cyp1a1 Cysltr2 Cyyr1 Dchs1 Dlc1 Dlk1 Dysf Ecscr Ednrb Efnb2 Egfl7 Ehbp1l1 Elf4 Emcn Eng Enpp6 Epas1 Ephb4 Erbb2 Erg Esm1
Ets1 Exoc3l2 F2r F2rl3 Fabp4 Fads3 Fam167b Fat4 Fcgr3 Fgd5 Fli1 Flt1 Flt4 Fmnl3 Foxf1 Frmd6 Fscn1 Fzd4 Gata2 Gimap4 Gimap6 Gimap8 Gja1 Gjc1 Gngt2
Gpihbp1 Gpr4 Hecw2 Hes1 Hey1 Hpgds Hs3st3b1 Hspg2 Ier3 Ifitm3 Igf2bp2 Igfbp3 Igfbp5 Il2rg Inpp5d Irf8 Itga1 Jag1 Jdp2 Jph2 Kcne4 Kcnj8 Kcnk5 Kcnq1 Kdr
Kitl Klhl6 Lama4 Lamb1 Lamc1 Lima1 Lmo2 Lrrc32 Lrrc8b Lrrc8c Ltbp4 Luzp1 Mall Mcam Mcm3 Mdfi Mef2a Mfng Mgp Mmrn2 Ms4a14 Msn Msr1 Myct1 Myo1f
Nes Nfib Nid1 Nid2 Nkx2-3 Nos3 Notch4 Nrip3 Nrp1 Nrp2 Ntm Pakap Parvb Pcdh12 Pcdh17 Pde1a Pdgfb Pdlim1 Peak1 Pear1 Pecam1 Phldb1 Plk2 Plpp3 Plvap
Plxnd1 Podxl Ppm1j Ppp1r18 Prickle2 Prkch Procr Ptgs1 Ptprb Ptpre Pxn Tns1 Qki Rab7b Rasgrp3 Rest Rgs5 Rhbdf2 Rin3 Rnd1 Rnf144b Robo3 Robo4 Runx1 Rusc2
S1pr1 S1pr3 Sash1 Sema3f Sema7a Sertad2 Sgk1 Sh2b2 Sh2d3c Sh3tc1 She Shroom4 Slc12a2 Slc1a1 Slc2a1 Smad3 Smad6 Smtn Sox17 Sox18 Sox7 Sp140 Spi1 St8sia4 Stard8
Stmn1 Swap70 Tal1 Tbx2 Tbx3 Tcf4 Tek Tgfbr2 Thbs1 Thsd1 Tie1 Timp3 Tinagl1 Tmem204 Tmem26 Tnfrsf10b Tnfrsf26 Tnxb Trim16 Trpc6 Tyrobp Unc45b Wwc2 Wwtr1 Zfp503

Down-regulated or lower (250):
Cstpp1 Arx Spata17 Baiap3 R3hdm4 Pigp Fcho1 Polr3gl Flt3l Zcchc18 Pyroxd2 Zim1 Lhfpl4 Vat1l Tapbp Ece1 Pcdhga11 Tceal3 Nap1l5 Shroom3 Macroh2a2 Rbp3 Col6a6 Bbs2 Zfp2
Trmt13 Matn2 Gm16044 Adam28 Rsrc2 Tctn1 H3c1 H1f10 Pcdhga6 Abca2 Lrrc45 Slc35g1 Neurod1 Pcsk1n Cmbl Psip1 Trp53bp1 Pnlip Gstm1 Cltrn Slc22a17 Cadps2 Ppm1k Snap25 Ltbp3
Cemip Vwa5b2 H2-Q2 Slc43a2 Bex4 Trpm5 Kcnk16 Ddc Irf2bp2 Bicc1 Shc2 Cdhr18 Ldhd Nap1l3 Zfp839 Fam174a Gpc4 Tbc1d22b Cpb1 1700028K03Rik Map7d2 Mlph Nfix Slc35g2 Elp4
Galnt11 Actl6b Wdpcp Ccdc162 Nalcn Entpd6 Cd79a Gas2 Rnase1 D3Ertd751e Zfp979 Xrcc6 GM10719 Ttc41 Clps Gprasp2 Ttc39a Elapor1 Tle2 Zc3h3 Septin5 Pkib Tor4a A130057D12Rik Fmo5
Sytl3 Dpp9 Tcf24 Gm10941 Castor2 Ctsf Tor2a Rit2 Cdk2ap1 Ppat Rnf208 Ttll13 Fndc10 Mettl26 Dusp28 Slc25a42 Mlxipl Abcc10 Ankrd24 Usp29 Spon2 Lrrc73 BC106179 Zfp157 Tmem17
Zscan20 St6gal1 Chga Ggt7 Slc9b2 Barhl1 Rgs11 Nyap2 Cct6b Hnrnpr Myl7 Zgpat Acvr1c Col28a1 Vdr Syt11 Csmd2 Tmem231 Cdx4 Zfp90 Gnai1 Arhgap33 Cst6 Armc9 Zfp523
Cc2d2b Zfp939 Gstz1 Hyal3 Anpep Aox1 Nlrp5-ps Tspan33 Echdc2 Gm8206 Rab36 Gipr Prss53 Krabd5 Wnt4 Ppox Lgi1 Cel Cetn4 Insrr Rcc1l Gm28503 Map3k15 Elmod1 Gm9920
Upb1 Pigb Pgbd5 Grb7 Zfp184 Araf Mapre3 Ephx1 Tspyl5 Ube2e2 Sh2d5 Agt Prrt1 Cnnm3 Proc Slc12a5 Spdya Map3k19 Rufy2 Mpz Ttc5 2310030G06Rik Zfp799 Tomm34 Selenoh
Sall4 Ddx25 Hnf1b Tshz2 Tmem184a Rnaseh2a Efhc1 Ak5 Csad Amy2a1 Olfm4 Cfap96 Spaca1 Abca7 Mthfd2l Entrep2 Slc7a8 Rab11b Wdr5b Abhd8 Dzank1 Phf1 Panx2 Thbs3 Txnip
Rgs16 Tmed8 Vstm2l Fbxo17 Snhg11 Pced1a RP24-274F20.4 Cep70 Lpl Wnt5b Cep20 Adra2a Plekha6 Bex1 Lingo4 Tat Caskin1 Zfp933 Zfp37 Casp2 Rtl8c Tecr Pim2 Aqp4 Zbtb8a

Set: Acceleration Senolysis Improves Outcomes GSE121539 1
Study: GSE121539
